CPC008 PC3 24H-ncgc00182364-01-10.0
Homo sapiens, Enrichr library LINCS L1000 Chem Pert

Set type: genes differentially expressed after treatment with a drug or compound
Resource: https://clue.io/

Up-regulated or higher (37):
- ADH5 (alcohol dehydrogenase 5 (class III), chi polypeptide)
- AHNAK (AHNAK nucleoprotein)
- AKT1 (AKT serine/threonine kinase 1)
- ALDOB (aldolase, fructose-bisphosphate B)
- ANKRA2 (ankyrin repeat family A member 2)
- ARIH2 (ariadne RBR E3 ubiquitin protein ligase 2)
- ASMTL-AS1 (ASMTL antisense RNA 1)
- ASXL2 (ASXL transcriptional regulator 2)
- ATP6V1E1 (ATPase H+ transporting V1 subunit E1)
- BBS4 (Bardet-Biedl syndrome 4)
- BCR (BCR activator of RhoGEF and GTPase)
- BNC2 (basonuclin zinc finger protein 2)
- CAPZA2 (capping actin protein of muscle Z-line subunit alpha 2)
- CASP1 (caspase 1)
- CCNF (cyclin F)
- CDC40 (cell division cycle 40)
- CDHR1 (cadherin related family member 1)
- CDKN2D (cyclin dependent kinase inhibitor 2D)
- COPZ2 (coat protein complex I subunit zeta 2)
- DCAF11 (DDB1 and CUL4 associated factor 11)
- DNAI2 (dynein axonemal intermediate chain 2)
- DTL (denticleless E3 ubiquitin protein ligase adapter)
- ERLIN1 (ER lipid raft associated 1)
- GAS2 (growth arrest specific 2)
- HEBP1 (heme binding protein 1)
- HLF (HLF transcription factor, PAR bZIP family member)
- HLTF (helicase like transcription factor)
- HOMER2 (homer scaffold protein 2)
- IL16 (interleukin 16)
- NQO2 (N-ribosyldihydronicotinamide:quinone dehydrogenase 2)
- PMM2 (phosphomannomutase 2)
- POLD4 (DNA polymerase delta 4, accessory subunit)
- PTK2B (protein tyrosine kinase 2 beta)
- SMC1A (structural maintenance of chromosomes 1A)
- SMNDC1 (survival motor neuron domain containing 1)
- SYNGR3 (synaptogyrin 3)
- UBQLN2 (ubiquilin 2)

Down-regulated or lower (36):
- AFF1 (ALF transcription elongation factor 1)
- AKT3 (AKT serine/threonine kinase 3)
- ALDH3B1 (aldehyde dehydrogenase 3 family member B1)
- ALG12 (ALG12 alpha-1,6-mannosyltransferase)
- AMACR (alpha-methylacyl-CoA racemase)
- ANK2 (ankyrin 2)
- AP2B1 (adaptor related protein complex 2 subunit beta 1)
- BABAM2 (BRISC and BRCA1 A complex member 2)
- BBS10 (Bardet-Biedl syndrome 10)
- BHLHE40 (basic helix-loop-helix family member e40)
- CA4 (carbonic anhydrase 4)
- CACYBP (calcyclin binding protein)
- CALM1 (calmodulin 1)
- CCND1 (cyclin D1)
- CLN3 (CLN3 lysosomal/endosomal transmembrane protein, battenin)
- CLPP (caseinolytic mitochondrial matrix peptidase proteolytic subunit)
- FERMT2 (FERM domain containing kindlin 2)
- FOXM1 (forkhead box M1)
- GPR161 (G protein-coupled receptor 161)
- HDAC6 (histone deacetylase 6)
- HFE (homeostatic iron regulator)
- IL22RA1 (interleukin 22 receptor subunit alpha 1)
- KCNK15 (potassium two pore domain channel subfamily K member 15)
- KIFBP (kinesin family binding protein)
- LRPAP1 (LDL receptor related protein associated protein 1)
- MARS1 (methionyl-tRNA synthetase 1)
- MRPL24 (mitochondrial ribosomal protein L24)
- MTCL1 (microtubule crosslinking factor 1)
- NPAS1 (neuronal PAS domain protein 1)
- NPR2 (natriuretic peptide receptor 2)
- NRP1 (neuropilin 1)
- NRSN2 (neurensin 2)
- NRTN (neurturin)
- PIP4K2A (phosphatidylinositol-5-phosphate 4-kinase type 2 alpha)
- TRAPPC6A (trafficking protein particle complex subunit 6A)
- TRIM2 (tripartite motif containing 2)
